BRD-K21680192_mitoxantrone_MDAMB231_24_h_3.33_um
Homo sapiens, Harmonizome dataset LINCS L1000 CMAP Signatures of Differentially Expressed Genes for Small Molecules

Set type: small molecule perturbation
Association: gene-small molecule associations by differential expression of gene following small molecule perturbation
Measurement: gene expression by L1000 assay

Increased expression (167):
1060P11.3, ACKR1, ACKR3, ACOT7, ADA, ADAM12, ADH1B, ADI1, ADK, AEBP1, ALDH5A1, ANXA1, ASAH1, ASNS, ASPN, ATP2B1, BAALC, BACE2, BCL11A, BLNK, CADM1, CALM1, CAV1, CAV2, CD48,
CD59, CDH1, CFD, CHAC1, CHI3L1, CLEC7A, CLGN, COL11A1, COL3A1, COL5A2, COL6A2, CPVL, CTSK, CTTN, CXCL10, CXCL13, CXCL5, CXCL8, CYBA, DBI, DCN, DHRS2, DNAJC12, DNTT, DRAM1,
DSE, ECM2, EEF1A2, EGFL6, ENPP2, EPAS1, F13A1, FABP4, FABP5, FBLN1, FHL1, FMO2, FOLR1, FZD6, G0S2, GAA, GAS6, GGH, GM2A, GPM6B, GPNMB, GPX3, GSN, GSTM3, HCAR3,
HMGN5, HTRA1, ID3, IFI27, IFI6, IFITM1, IGFBP3, IGHM, IL13RA2, IL1B, ITGAV, KCNJ2, LAGE3, LAMP3, LGMN, LOC100505650, LRRC15, LTBP1, LUM, MAOA, MCOLN1, MCUR1, MFAP3L, MFAP5, MMP9,
MXD4, MXRA5, NDUFB2, NEBL, NEFL, NGRN, NLRP2, NME1, NPR3, NTS, ODC1, PDGFRA, PECAM1, PKIA, PLS3, PON2, PPBP, PPIB, PRAME, PRKAR2B, PROS1, PRSS21, PTGDS, PTP4A2, RBP1,
RBP4, RBPMS, RCN2, REEP5, RELB, RGCC, RGS5, RHOQ, RPL37A, RRAGD, RUBCNL, SEL1L3, SELENOP, SEMA5A, SERPINF1, SERPING1, SGCB, SH3YL1, SLC39A6, SMYD3, SNX10, SOD2, SORL1, ST3GAL5, STIMATE,
STXBP6, SULF1, TCF4, TFDP2, THY1, TKTL1, TMEM45A, TMT1A, TP53TG1, TPGS2, TSPAN13, TSPAN7, TTC3, VTCN1, VWF, WNT5A, XIST

Decreased expression (136):
- ABL1 (ABL proto-oncogene 1, non-receptor tyrosine kinase)
- ACSL5 (acyl-CoA synthetase long chain family member 5)
- ADNP (activity dependent neuroprotector homeobox)
- ADORA2B (adenosine A2b receptor)
- ADRB2 (adrenoceptor beta 2)
- APOBEC3B (apolipoprotein B mRNA editing enzyme catalytic subunit 3B)
- ARF6 (ARF GTPase 6)
- ARHGEF2 (Rho/Rac guanine nucleotide exchange factor 2)
- ASXL2 (ASXL transcriptional regulator 2)
- ATP1B1 (ATPase Na+/K+ transporting subunit beta 1)
- AURKA (aurora kinase A)
- B4GALT5 (beta-1,4-galactosyltransferase 5)
- BAG3 (BAG cochaperone 3)
- BEX1 (brain expressed X-linked 1)
- CALML5 (calmodulin like 5)
- CANT1 (calcium activated nucleotidase 1)
- CCNA2 (cyclin A2)
- CDC20 (cell division cycle 20)
- CDC25B (cell division cycle 25B)
- CDC42EP3 (CDC42 effector protein 3)
- CDK7 (cyclin dependent kinase 7)
- CEACAM5 (CEA cell adhesion molecule 5)
- CEACAM6 (CEA cell adhesion molecule 6)
- CHEK2 (checkpoint kinase 2)
- CITED2 (Cbp/p300 interacting transactivator with ED-rich tail 2)
- COA3 (cytochrome c oxidase assembly factor 3)
- CRISP3 (cysteine rich secretory protein 3)
- CSNK1D (casein kinase 1 delta)
- CST1 (cystatin SN)
- CYP1B1 (cytochrome P450 family 1 subfamily B member 1)
- DDIT4 (DNA damage inducible transcript 4)
- DKK1 (dickkopf Wnt signaling pathway inhibitor 1)
- DNAJA1 (DnaJ heat shock protein family (Hsp40) member A1)
- DNAJA3 (DnaJ heat shock protein family (Hsp40) member A3)
- DNAJB1 (DnaJ heat shock protein family (Hsp40) member B1)
- DNMBP (dynamin binding protein)
- DPYSL2 (dihydropyrimidinase like 2)
- DUSP4 (dual specificity phosphatase 4)
- DUSP5 (dual specificity phosphatase 5)
- DUSP6 (dual specificity phosphatase 6)
- EED (embryonic ectoderm development)
- ELOVL6 (ELOVL fatty acid elongase 6)
- ENC1 (ectodermal-neural cortex 1)
- ETNK1 (ethanolamine kinase 1)
- EZH2 (enhancer of zeste 2 polycomb repressive complex 2 subunit)
- FHL2 (four and a half LIM domains 2)
- FOSL1 (FOS like 1, AP-1 transcription factor subunit)
- FOXJ3 (forkhead box J3)
- FZD7 (frizzled class receptor 7)
- GALE (UDP-galactose-4-epimerase)
- GOLT1B (golgi transport 1B)
- GPATCH8 (G-patch domain containing 8)
- HLA-B (major histocompatibility complex, class I, B)
- IER2 (immediate early response 2)
- IER3 (immediate early response 3)
- IER5 (immediate early response 5)
- IMPA2 (inositol monophosphatase 2)
- IVNS1ABP (influenza virus NS1A binding protein)
- JADE2 (jade family PHD finger 2)
- JMJD6 (jumonji domain containing 6, arginine demethylase and lysine hydroxylase)
- KCNN4 (potassium calcium-activated channel subfamily N member 4)
- KCTD14 (potassium channel tetramerization domain containing 14)
- KCTD5 (potassium channel tetramerization domain containing 5)
- KEAP1 (kelch like ECH associated protein 1)
- KIF2C (kinesin family member 2C)
- KLK5 (kallikrein related peptidase 5)
- KRT18 (keratin 18)
- KRT7 (keratin 7)
- KYNU (kynureninase)
- LASP1 (LIM and SH3 protein 1)
- LBR (lamin B receptor)
- LTF (lactotransferrin)
- MACF1 (microtubule actin crosslinking factor 1)
- MAFF (MAF bZIP transcription factor F)
- MAP1B (microtubule associated protein 1B)
- MELK (maternal embryonic leucine zipper kinase)
- MYC (MYC proto-oncogene, bHLH transcription factor)
- MYO10 (myosin X)
- NDC80 (NDC80 kinetochore complex component)
- NET1 (neuroepithelial cell transforming 1)
- NFKBIA (NFKB inhibitor alpha)
- NKX3-1 (NK3 homeobox 1)
- NOP56 (NOP56 ribonucleoprotein)
- NOTCH2 (notch receptor 2)
- NUP62 (nucleoporin 62)
- NXT1 (nuclear transport factor 2 like export factor 1)
- PCNA (proliferating cell nuclear antigen)
- PCP4 (Purkinje cell protein 4)
- PDLIM4 (PDZ and LIM domain 4)
- PFKP (phosphofructokinase, platelet)
- PHLDA1 (pleckstrin homology like domain family A member 1)
- PHLDA2 (pleckstrin homology like domain family A member 2)
- PIP4K2B (phosphatidylinositol-5-phosphate 4-kinase type 2 beta)
- PLN (phospholamban)
- PTX3 (pentraxin 3)
- PUF60 (poly(U) binding splicing factor 60)
- PUM1 (pumilio RNA binding family member 1)
- RBM15 (RNA binding motif protein 15)
- RBPJ (recombination signal binding protein for immunoglobulin kappa J region)
- RET (ret proto-oncogene)
- RNMT (RNA guanine-7 methyltransferase)
- RRM2 (ribonucleotide reductase regulatory subunit M2)
- SETD5 (SET domain containing 5)
- SFRP1 (secreted frizzled related protein 1)
- SGK1 (serum/glucocorticoid regulated kinase 1)
- SH3BP4 (SH3 domain binding protein 4)
- SINHCAF (SIN3-HDAC complex associated factor)
- SLC16A3 (solute carrier family 16 member 3)
- SMAD7 (SMAD family member 7)
- SNAI2 (snail family transcriptional repressor 2)
- SOX9 (SRY-box transcription factor 9)
- SPRY2 (sprouty RTK signaling antagonist 2)
- STX3 (syntaxin 3)
- TBC1D4 (TBC1 domain family member 4)
- TBP (TATA-box binding protein)
- TCN1 (transcobalamin 1)
- TIMM9 (translocase of inner mitochondrial membrane 9)
- TIPARP (TCDD inducible poly(ADP-ribose) polymerase)
- TLE1 (TLE family member 1, transcriptional corepressor)
- TLR4 (toll like receptor 4)
- TM4SF1 (transmembrane 4 L six family member 1)
- TMPO (thymopoietin)
- TOMM70 (translocase of outer mitochondrial membrane 70)
- TOP2A (DNA topoisomerase II alpha)
- TRAM2 (translocation associated membrane protein 2)
- TUBA4A (tubulin alpha 4a)
- TUBB2A (tubulin beta 2A class IIa)
- TUBB3 (tubulin beta 3 class III)
- TUBB4B (tubulin beta 4B class IVb)
- TXLNA (taxilin alpha)
- UGCG (UDP-glucose ceramide glucosyltransferase)
- UGT2B17 (UDP glucuronosyltransferase family 2 member B17)
- VAPB (VAMP associated protein B and C)
- WEE1 (WEE1 G2 checkpoint kinase)
- YTHDF1 (YTH N6-methyladenosine RNA binding protein F1)
- ZNF185 (zinc finger protein 185 with LIM domain)
